# CPC003 HA1E 24H-mt-21-10.0

Organism: Homo sapiens
Source: Enrichr library LINCS L1000 Chem Pert
Set type: genes differentially expressed after treatment with a drug or compound
Resource: https://clue.io/

Up-regulated or higher (48):
IL13RA1, MPZL1, CD81, MOG, EP300, KCNMA1, HLA-DRA, NTRK2, LMO4, ACTL7A, CXCR5, ETF1, NRXN2, RAF1, RPAIN, TDRD3, P2RY13, TJAP1, ZNF329, P2RY2, CAD, HUNK, SYNRG, TBX10, WASHC3,
APMAP, IMPG1, TAPBPL, CACNA1I, NFATC3, GAPDH, ZNHIT3, ATP8B2, CLN3, SNX11, ABAT, IDH3A, ANKRD12, HSPA14, BDH2, TBC1D1, HMOX1, ABCA1, NRXN3, P2RY14, CYP2E1, PRPF18, HUS1

Down-regulated or lower (26):
- CREBBP (CREB binding lysine acetyltransferase)
- GM2A (ganglioside GM2 activator)
- CLEC4M (C-type lectin domain family 4 member M)
- FDFT1 (farnesyl-diphosphate farnesyltransferase 1)
- SPAG7 (sperm associated antigen 7)
- GCAT (glycine C-acetyltransferase)
- XBP1 (X-box binding protein 1)
- ELK1 (ETS transcription factor ELK1)
- HNRNPH2 (heterogeneous nuclear ribonucleoprotein H2)
- GP9 (glycoprotein IX platelet)
- RAC2 (Rac family small GTPase 2)
- RAP1GAP (RAP1 GTPase activating protein)
- CCR1 (C-C motif chemokine receptor 1)
- CHST3 (carbohydrate sulfotransferase 3)
- AGL (amylo-alpha-1,6-glucosidase and 4-alpha-glucanotransferase)
- GGA1 (golgi associated, gamma adaptin ear containing, ARF binding protein 1)
- SOX11 (SRY-box transcription factor 11)
- BBX (BBX high mobility group box domain containing)
- ZNF91 (zinc finger protein 91)
- ALDH18A1 (aldehyde dehydrogenase 18 family member A1)
- GNAI2 (G protein subunit alpha i2)
- DHRS2 (dehydrogenase/reductase 2)
- ACOX1 (acyl-CoA oxidase 1)
- C6orf62 (chromosome 6 open reading frame 62)
- EVA1B (eva-1 homolog B)
- BABAM2 (BRISC and BRCA1 A complex member 2)
